Organism: Homo sapiens
Source: Harmonizome dataset LINCS L1000 CMAP Chemical Perturbation Consensus Signatures
Set type: small molecule perturbation
Association: gene-small molecule associations by differential expression of gene following small molecule perturbation
Measurement: gene expression by L1000 assay

Increased expression (64):
- MOCS1 (molybdenum cofactor synthesis 1)
- SLC7A9 (solute carrier family 7 member 9)
- TRPV5 (transient receptor potential cation channel subfamily V member 5)
- BACH2 (BACH transcriptional regulator 2)
- SLC23A2 (solute carrier family 23 member 2)
- ADAM23 (ADAM metallopeptidase domain 23)
- MTUS1 (microtubule associated scaffold protein 1)
- FLT1 (fms related receptor tyrosine kinase 1)
- MNAT1 (MNAT1 component of CDK activating kinase)
- LEF1 (lymphoid enhancer binding factor 1)
- MKNK1 (MAPK interacting serine/threonine kinase 1)
- SEMA4G (semaphorin 4G)
- EPHX2 (epoxide hydrolase 2)
- NPR2 (natriuretic peptide receptor 2)
- SYNGR3 (synaptogyrin 3)
- LGALS8 (galectin 8)
- APBB3 (amyloid beta precursor protein binding family B member 3)
- PANK4 (pantothenate kinase 4 (inactive))
- STX17 (syntaxin 17)
- CYP2C9 (cytochrome P450 family 2 subfamily C member 9)
- CKMT2 (creatine kinase, mitochondrial 2)
- XIC (X chromosome inactivation center)
- ASIC1 (acid sensing ion channel subunit 1)
- CPA2 (carboxypeptidase A2)
- AADAC (arylacetamide deacetylase)
- TAAR2 (trace amine associated receptor 2)
- KDM6A (lysine demethylase 6A)
- OXSR1 (oxidative stress responsive kinase 1)
- ALDH1A1 (aldehyde dehydrogenase 1 family member A1)
- FHIT (fragile histidine triad diadenosine triphosphatase)
- FABP2 (fatty acid binding protein 2)
- COL15A1 (collagen type XV alpha 1 chain)
- CXCL10 (C-X-C motif chemokine ligand 10)
- SHOX2 (SHOX homeobox 2)
- PIWIL1 (piwi like RNA-mediated gene silencing 1)
- PKNOX2 (PBX/knotted 1 homeobox 2)
- MID1 (midline 1)
- MBNL3 (muscleblind like splicing regulator 3)
- DNAJC11 (DnaJ heat shock protein family (Hsp40) member C11)
- FOXF2 (forkhead box F2)
- CD47 (CD47 molecule)
- RAB40AL (RAB40A like)
- SLC11A2 (solute carrier family 11 member 2)
- HOXC11 (homeobox C11)
- APBB1 (amyloid beta precursor protein binding family B member 1)
- MATN2 (matrilin 2)
- PTPN3 (protein tyrosine phosphatase non-receptor type 3)
- NDUFAF3 (NADH:ubiquinone oxidoreductase complex assembly factor 3)
- TGS1 (trimethylguanosine synthase 1)
- NUDT13 (nudix hydrolase 13)
- L1CAM (L1 cell adhesion molecule)
- MAGI1 (membrane associated guanylate kinase, WW and PDZ domain containing 1)
- ELOVL2 (ELOVL fatty acid elongase 2)
- ITIH5 (inter-alpha-trypsin inhibitor heavy chain 5)
- MAPKBP1 (mitogen-activated protein kinase binding protein 1)
- ADAMTS3 (ADAM metallopeptidase with thrombospondin type 1 motif 3)
- RELN (reelin)
- TNFRSF21 (TNF receptor superfamily member 21)
- NRXN1 (neurexin 1)
- SPRY1 (sprouty RTK signaling antagonist 1)
- CX3CL1 (C-X3-C motif chemokine ligand 1)
- CD320 (CD320 molecule)
- ASPM (assembly factor for spindle microtubules)
- CPQ (carboxypeptidase Q)

Decreased expression (53):
TXNDC9, ZDHHC6, MICAL2, VPS26C, PRPF40A, ITGB6, TLR4, MAP7, MED31, IRX5, HNMT, CSRP1, ACTR3, NEBL, PTTG1IP, KIT, OSBPL11, UBE2E1, UNC50, VAMP8, PFKFB4, PDCD10, ICA1, PCDHGB4, GDI2,
CCL24, MSMO1, THEMIS2, CLIC4, ACTL6B, LYL1, KRTAP1-3, ORC4, ATP6V0E1, STARD7, CNIH4, DUSP3, DHCR7, PSTPIP1, LMO3, AKIRIN1, TMEM45A, LMAN2L, ALDOA, CMTM6, TAF5L, NOX1, FDPS, CST6, ST8SIA3,
DSE, DNAL4, TFCP2L1

Set: BRD-K49148914
